NCOA2 (DataSet_03_190)
Homo sapiens, KnockTF

Method: differential expression after knockdown or knockout of a transcription factor or cofactor; direction is not given

Most changed genes, in the source's order (500):
PDE9A, APPBP2, RIPK1, NCOA3, NF2, NCOA2, CTDSP2, TIMP1, AKAP12, GCG, CCL5, ACTN2, UGT2B15, F2RL1, LOX, HES6, UGT2B17, CFHR4, PSMA6, LRRC31, ATP11A, EXO1, TRAM2, PLPP1, ZAP70,
MSMO1, CDC6, KIF20A, DTL, TARP, SELENBP1, SS18, TCF7, SPDL1, TACR3, HYAL3, PAQR7, LMO2, GPR158, CCNA2, COLEC12, LOXL2, CXCL8, HSD17B6, MMP13, NMI, NUBP1, CDC25C, FASN, CHAF1B,
KLK2, CYP27B1, BRCA1, INSIG1, DLX1, SI, NDRG1, FABP2, CD302, PIK3CG, NMB, LIG1, CYP7A1, EIF2S3, SYT1, SLC25A11, PRIM1, SERPINB10, WDHD1, COL16A1, EXTL2, TRIM36, DYNLT1, WAS, ABHD2,
TMED2, FAS, GSTA2, SLC16A6, ATAD2, HIPK3, CDC25B, HSD3B2, CITED2, QSOX1, DPP6, PRKACB, MERTK, SLCO1B3, CDC27, CENPQ, HOMER2, MX2, EDA, GNL1, EMP2, PRAME, ARF6, PSMC3IP, RB1,
IL6, RAD54B, ATP1B1, MAPKAPK3, TRIM45, NCOR2, PIAS3, CPSF6, FADS1, WDR77, LRPAP1, MATN2, ST8SIA1, SYTL2, GOLIM4, COPS7A, H1-0, SLC38A2, SMARCA1, CALR, RBMX, DSCC1, HERC3, TBC1D1, ARG2,
AIF1, ACTG2, GALNT1, FUCA1, SLC22A1, MMD, MAN2B1, XBP1, PGM3, FLOT2, MANEA, GLUD1, ACHE, GAS2L1, ETFA, TMPRSS2, ARHGAP11A, SASH1, SERPIND1, KRT4, VEGFB, PCDH1, PURA, UBE2I, SPDEF,
EPHA1, RHOU, GAPDH, ARRB2, GCHFR, CENPE, RHOB, OPRK1, CREB3L2, FKBP5, JADE3, LIFR, ACSL3, NPPC, ABCC1, EFCAB6, GFER, RNASE4, ZNF148, LAMC1, TRPV6, MTHFR, EIF4G1, RHOA, RNF182,
CALD1, COL5A2, ATP2B1, RAD9A, ACKR3, HSD17B2, EPHA3, MYOZ1, NSD2, KDELR3, PKIB, HIBADH, SPP1, HSPA5, PEA15, PDLIM7, SERPINB5, SEC24A, RPS6KA3, GREB1, ODC1, MUC20, NPC1, PHLDB2, NR4A1,
NSD1, ADARB1, TRIM11, GALNT3, VAV3, CAV1, PGC, HEY2, ADAMTS1, RBM14, ADD3, STK39, HLTF, ABCG1, ECM1, DBI, MAPT, GSTM3, HSD17B1, SMPD1, PTCH2, PRR15L, MAZ, CLK2, ST7,
HPRT1, GUSB, TEAD4, HCCS, CEACAM5, ELF3, NCKAP1L, RARA, PARK7, IL11, PACSIN2, ARL4D, PSMC3, RELN, NKX3-1, CXADR, P4HA1, SOD3, OTUD4, EGFR, SREBF1, FN1, ENO2, SUMO3, C1orf21,
GRB7, PHYH, CDK8, PCTP, BLVRA, ANXA2, DNASE1L3, RBM10, CYP3A4, C4B, TRPV5, SCNN1A, PPIC, TGIF1, UXT, IGF2, MXI1, SENP1, EPHB4, CCNG2, ACP3, CPD, MAK, MPHOSPH9, P4HB,
ADAM9, MYLK, PAEP, HNRNPA1, GTF2E1, TUBGCP3, RAD54L2, CYP1A1, AQP5, FABP3, COMT, PPM1D, ANKH, TXNIP, LASP1, SLC20A2, IGFBP6, CLK1, TNFAIP8, PTPA, PLCB4, CASP8, GGCX, ACO1, SPHAR,
SHBG, C9, CYP3A7, SREBF2, LCP1, SFPQ, SHMT2, H3C10, AMIGO2, MEST, KRT6C, CAMKK2, SCAP, HSP90AA1, CYP17A1, AKR1C4, ATF7, CAPRIN1, PIAS2, TCEA1, CYP51A1, ENPP5, EHMT2, KLK3, KCNAB2,
CARM1, NUCB2, CA12, B4GALT1, GATA2, NIPSNAP3A, PLA2G4A, SSR3, HSF1, NCOA7, EPS8, SNTA1, INHBB, FKBP4, IL13RA1, ARCN1, HOXB13, UAP1, CDKL5, RHOH, CYP11A1, PSMD8, SDC4, SRSF2, JADE2,
KAT2B, GLRX2, MALT1, ACADM, PPP3CB, TPD52, DHRS2, SMS, PTPN9, SMAD7, KMT2A, HSD17B10, IQGAP2, ABR, GRB10, ESR2, ARHGEF5, PPM1K, MLLT3, DCAF6, H4C14, GADD45G, RBBP6, JUND, TIA1,
KDELR2, ATP1A1, ANTXR1, GEM, CREBBP, KIF5B, HK1, SMARCD3, XRCC6, TSHB, DNAJC3, TGFB1I1, GPI, MAF, OCLN, SLC26A2, CBLB, H2AZ1, RCN1, MME, CCT4, PPP1CC, ACADSB, IFIT5, DLG4,
PAK6, DYNLL1, ZZZ3, MID1, HLA-E, SMARCAD1, MARS1, AZGP1, MYC, MBTPS1, NEDD4L, YWHAH, TRA2B, DHPS, ACTN4, GZMA, RNF2, LRRN1, AKAP13, PAQR9, LMAN1, ACTB, DNAJB1, COMMD1, IGF1,
HEY1, NFKB1, RPS6KA1, RAB8A, PPIA, ACAT1, RAP1B, SLC29A2, HIVEP3, PDIA5, ALDH4A1, ZNF195, LRRC14, NENF, ANP32A, NCOA4, CDK4, BMPR1B, UGDH, COL13A1, SNRNP35, PRKD1, MPZL1, SRD5A3, ARID1A,
GTF2E2, ERBB2, NCOA6, RNASEL, HSPA8, CYP24A1, IFNA21, KCNJ2, ADK, ADSS2, EFNA5, KDM1A, ENPP1, GNAI2, RNF4, CLDN12, APP, CYP19A1, HLA-DOA, CHD8, HSPA2, BMPR1A, SIRT1, HMBS, PEG3,
CSTB, CCNF, HDAC7, ME2, TCL1A, ZMIZ1, PTK2, MAGEA11, ERCC1, MAP4K5, NAE1, SRCAP, ITGB5, PAWR, RAB4A, MAP3K11, IDE, UBC, LONRF1, ID2, MXD1, DNAJA1, MDH1, PIK3CB, ARID5A
